LJP005 BT20 3H-TG-101348-3.33
Homo sapiens, Enrichr library LINCS L1000 Chem Pert

Set type: genes differentially expressed after treatment with a drug or compound
Resource: https://clue.io/

Up-regulated or higher (18):
OSR2, LGALS1, ANKRD10, CHI3L1, TUBA1A, CD99, TMEM47, WLS, H1-2, PITPNC1, SNX10, HMG20B, P4HB, EGR1, PBX3, SOX9, FEZ1, CD40

Down-regulated or lower (24):
AZGP1, FCER1A, ASPN, S100A7, HLA-DQA1, FOSL1, VTCN1, HMOX1, NR3C1, VPREB3, CCN2, GULP1, TFPI2, CALB1, CXCL8, EIF5, PFKFB3, HLA-DQB1, TNS3, SFRP4, DUSP1, NRIP1, EMP1, MBNL2
